Organism: Homo sapiens
Source: Harmonizome dataset CMAP Signatures of Differentially Expressed Genes for Small Molecules
Set type: small molecule perturbation
Association: gene-small molecule associations by differential expression of gene following small molecule perturbation
Measurement: gene expression by microarray

Increased expression (99):
- CYP1B1 (cytochrome P450 family 1 subfamily B member 1)
- DDIT3 (DNA damage inducible transcript 3)
- CAPN15 (calpain 15)
- CYP1A1 (cytochrome P450 family 1 subfamily A member 1)
- BABAM2 (BRISC and BRCA1 A complex member 2)
- TUBGCP3 (tubulin gamma complex component 3)
- PDCD4 (programmed cell death 4)
- ARVCF (ARVCF delta catenin family member)
- TBCD (tubulin folding cofactor D)
- SOX9 (SRY-box transcription factor 9)
- PPIL2 (peptidylprolyl isomerase like 2)
- OASL (2'-5'-oligoadenylate synthetase like)
- RTN2 (reticulon 2)
- OSGIN2 (oxidative stress induced growth inhibitor family member 2)
- VASH1 (vasohibin 1)
- MTCL1 (microtubule crosslinking factor 1)
- CACNB2 (calcium voltage-gated channel auxiliary subunit beta 2)
- SLC7A11 (solute carrier family 7 member 11)
- MAP1LC3B (microtubule associated protein 1 light chain 3 beta)
- EGR1 (early growth response 1)
- CDH6 (cadherin 6)
- S100A13 (S100 calcium binding protein A13)
- DLX2 (distal-less homeobox 2)
- ZNF79 (zinc finger protein 79)
- PPP4R4 (protein phosphatase 4 regulatory subunit 4)
- MYL10 (myosin light chain 10)
- PMAIP1 (phorbol-12-myristate-13-acetate-induced protein 1)
- ARTN (artemin)
- KHSRP (KH-type splicing regulatory protein)
- FAS (Fas cell surface death receptor)
- MAFF (MAF bZIP transcription factor F)
- SPRED2 (sprouty related EVH1 domain containing 2)
- ZNF287 (zinc finger protein 287)
- RND1 (Rho family GTPase 1)
- C1orf105 (chromosome 1 open reading frame 105)
- MAP3K1 (mitogen-activated protein kinase kinase kinase 1)
- DICER1 (dicer 1, ribonuclease III)
- KCNG1 (potassium voltage-gated channel modifier subfamily G member 1)
- PHLDA1 (pleckstrin homology like domain family A member 1)
- TNK2 (tyrosine kinase non receptor 2)
- IFIT1 (interferon induced protein with tetratricopeptide repeats 1)
- NFIB (nuclear factor I B)
- CNTNAP2 (contactin associated protein 2)
- GM2A (ganglioside GM2 activator)
- CLBA1 (clathrin binding box of aftiphilin containing 1)
- INHBE (inhibin subunit beta E)
- GOLGB1 (golgin B1)
- TENT5C (terminal nucleotidyltransferase 5C)
- SCAMP4 (secretory carrier membrane protein 4)
- NEB (nebulin)
- LMAN1 (lectin, mannose binding 1)
- FGL1 (fibrinogen like 1)
- KLHL24 (kelch like family member 24)
- DDIT4 (DNA damage inducible transcript 4)
- SUGP1 (SURP and G-patch domain containing 1)
- WDR62 (WD repeat domain 62)
- FLJ11292
- C11orf16 (chromosome 11 open reading frame 16)
- MPZL1 (myelin protein zero like 1)
- SLC22A4 (solute carrier family 22 member 4)
- CCNG2 (cyclin G2)
- GPR87 (G protein-coupled receptor 87)
- AKAP8L (A-kinase anchoring protein 8 like)
- ARHGDIA (Rho GDP dissociation inhibitor alpha)
- VEGFA (vascular endothelial growth factor A)
- NEDD9 (neural precursor cell expressed, developmentally down-regulated 9)
- ZNF639 (zinc finger protein 639)
- TBC1D17 (TBC1 domain family member 17)
- ATF3 (activating transcription factor 3)
- KLHL28 (kelch like family member 28)
- TOP3A (DNA topoisomerase III alpha)
- HSPG2 (heparan sulfate proteoglycan 2)
- TREX1 (three prime repair exonuclease 1)
- POPDC3 (popeye domain cAMP effector 3)
- SOS2 (SOS Ras/Rho guanine nucleotide exchange factor 2)
- NKX3-2 (NK3 homeobox 2)
- MSL3 (MSL complex subunit 3)
- POLR2J4 (RNA polymerase II subunit J4 (pseudogene))
- IRS2 (insulin receptor substrate 2)
- PCDHA6 (protocadherin alpha 6)
- SWAP70 (switching B cell complex subunit SWAP70)
- RNPEPL1 (arginyl aminopeptidase like 1)
- HNRNPA3P1 (heterogeneous nuclear ribonucleoprotein A3 pseudogene 1)
- SRCAP (Snf2 related CREBBP activator protein)
- SAMD4A (sterile alpha motif domain containing 4A)
- SLC1A4 (solute carrier family 1 member 4)
- SRPX (sushi repeat containing protein X-linked)
- LEPR (leptin receptor)
- TRIB3 (tribbles pseudokinase 3)
- ADGRE5 (adhesion G protein-coupled receptor E5)
- ATF7IP (activating transcription factor 7 interacting protein)
- IQCE (IQ motif containing E)
- FKBP8 (FKBP prolyl isomerase 8)
- ZFP64 (ZFP64 zinc finger protein)
- TBX19 (T-box transcription factor 19)
- AFAP1 (actin filament associated protein 1)
- ERCC5 (ERCC excision repair 5, endonuclease)
- UBA7 (ubiquitin like modifier activating enzyme 7)
- EIF1 (eukaryotic translation initiation factor 1)

Decreased expression (100):
PARP12 HIRA CALCOCO1 FAR2 TARS2 TRIM66 DDX31 TNS2 MVD LOC730101 TRIM45 ZNF574 MATK BICRA RNASEL RPS17P5 MAP3K6 PRPH MAPKBP1 ERCC4 MATCAP2 XRCC2 CCDC25 FKBPL EEF2KMT
LGALS3BP MED15 MON1B ATP13A2 GUSBP3 EPB41L5 H1-3 RFNG RCOR3 CFAP44 PODXL2 DCAF16 SNHG3 POLR1B WDR76 EVPL FURIN PHC1 MTNAP1 NDRG4 RIBC2 ZBED1 OR7E47P GTF2H3 SLC25A21
MAFB ZNF623 VAX2 FAM30A GINS4 METTL2B ZNF652 NEAT1 SLC38A12 XRCC1 VEGFC TUT1 TIMM50 PDP1 FBXO22 PTK6 IFT70A PNPO ARFGAP1 ELMO3 SRD5A3 ZBTB3 STAG3 LINC00115 TRMT2B
PDZRN3 STEEP1 DAPP1 MRPL11 CGREF1 KCTD7 RFWD3 RNF126P1 GLCE FAM174C ZC3H3 MBTPS2 OGDH KCNF1 EPHA2 CHML TSPAN15 VASP NRGN ZNF862 ATP8B2 VWA1 FMO4 ABHD18 LAMB2

Gene set: cloperastine-3408
